Gene list: Imiquimod (maleate)_C-33 A
Species: Homo sapiens
Database: Harmonizome dataset Tahoe Therapeutics Tahoe 100M Perturbation Atlas
Description: Imiquimod (maleate) perturbation in C-33 A cell line (Tahoe Therapeutics)
Set type: drug perturbation
Association: gene-drug perturbation associations by differential expression of gene following drug perturbation
Measurement: gene expression by RNA-seq

Increased expression (100):
- TENM3 (teneurin transmembrane protein 3)
- ZNF608 (zinc finger protein 608)
- GBE1 (1,4-alpha-glucan branching enzyme 1)
- NEBL (nebulette)
- DST (dystonin)
- JMJD1C (jumonji domain containing 1C)
- RAD51B (RAD51 paralog B)
- UBR5 (ubiquitin protein ligase E3 component n-recognin 5)
- PTK2 (protein tyrosine kinase 2)
- ARHGAP32 (Rho GTPase activating protein 32)
- SMYD3 (SET and MYND domain containing 3)
- SBF2 (SET binding factor 2)
- TRIO (trio Rho guanine nucleotide exchange factor)
- NR5A2 (nuclear receptor subfamily 5 group A member 2)
- ATP11A (ATPase phospholipid transporting 11A)
- AGAP1 (ArfGAP with GTPase domain, ankyrin repeat and PH domain 1)
- TAS2R14 (taste 2 receptor member 14)
- SMAD2 (SMAD family member 2)
- DIDO1 (death inducer-obliterator 1)
- ZNF292 (zinc finger protein 292)
- RERE (arginine-glutamic acid dipeptide repeats)
- ARB2A (ARB2 cotranscriptional regulator A)
- KDM6A (lysine demethylase 6A)
- TOX (thymocyte selection associated high mobility group box)
- ARFGEF3 (ARFGEF family member 3)
- OSBPL10 (oxysterol binding protein like 10)
- USP34 (ubiquitin specific peptidase 34)
- PAN3 (poly(A) specific ribonuclease subunit PAN3)
- AUTS2 (activator of transcription and developmental regulator AUTS2)
- NGLY1 (N-glycanase 1)
- EFNA5 (ephrin A5)
- EIF4B (eukaryotic translation initiation factor 4B)
- DYRK1A (dual specificity tyrosine phosphorylation regulated kinase 1A)
- STAT1 (signal transducer and activator of transcription 1)
- YEATS2 (YEATS domain containing 2)
- DENND5A (DENN domain containing 5A)
- ZFAND3 (zinc finger AN1-type containing 3)
- EEF1A1 (eukaryotic translation elongation factor 1 alpha 1)
- CCNY (cyclin Y)
- TTC28 (tetratricopeptide repeat domain 28)
- CHD1 (chromodomain helicase DNA binding protein 1)
- ANKRD36 (ankyrin repeat domain 36)
- WDR33 (WD repeat domain 33)
- KMT2C (lysine methyltransferase 2C)
- ERC1 (ELKS/RAB6-interacting/CAST family member 1)
- DSCAM (DS cell adhesion molecule)
- ARHGEF12 (Rho guanine nucleotide exchange factor 12)
- RBM33 (RNA binding motif protein 33)
- XKR6 (XK related 6)
- MLLT10 (MLLT10 histone lysine methyltransferase DOT1L cofactor)
- MEF2A (myocyte enhancer factor 2A)
- ATG10 (autophagy related 10)
- AGTPBP1 (ATP/GTP binding carboxypeptidase 1)
- STAU1 (staufen double-stranded RNA binding protein 1)
- ASCC3 (activating signal cointegrator 1 complex subunit 3)
- PIAS2 (protein inhibitor of activated STAT 2)
- FMNL2 (formin like 2)
- VPS13A (vacuolar protein sorting 13 homolog A)
- CAMTA1 (calmodulin binding transcription activator 1)
- AOPEP (aminopeptidase O (putative))
- KIAA1328 (KIAA1328)
- NPAS3 (neuronal PAS domain protein 3)
- PHF3 (PHD finger protein 3)
- CEP95 (centrosomal protein 95)
- ABI2 (abl interactor 2)
- NF1 (neurofibromin 1)
- AFDN (afadin, adherens junction formation factor)
- ARID1B (AT-rich interaction domain 1B)
- MBD5 (methyl-CpG binding domain protein 5)
- PDE4D (phosphodiesterase 4D)
- PDS5B (PDS5 cohesin associated factor B)
- TCF12 (transcription factor 12)
- PCNX1 (pecanex 1)
- BRWD3 (bromodomain and WD repeat domain containing 3)
- WAC (WW domain containing adaptor with coiled-coil)
- VCL (vinculin)
- STRN3 (striatin 3)
- CDK19 (cyclin dependent kinase 19)
- PUM2 (pumilio RNA binding family member 2)
- PITPNC1 (phosphatidylinositol transfer protein cytoplasmic 1)
- WDFY3 (WD repeat and FYVE domain containing 3)
- DENND1A (DENN domain containing 1A)
- ZFAND6 (zinc finger AN1-type containing 6)
- TET2 (tet methylcytosine dioxygenase 2)
- KDM3A (lysine demethylase 3A)
- SRSF1 (serine and arginine rich splicing factor 1)
- LARP4B (La ribonucleoprotein 4B)
- MAPK8 (mitogen-activated protein kinase 8)
- PPP2R2A (protein phosphatase 2 regulatory subunit Balpha)
- ARHGAP5 (Rho GTPase activating protein 5)
- RTN4 (reticulon 4)
- SMAP1 (small ArfGAP 1)
- MARCHF6 (membrane associated ring-CH-type finger 6)
- GSK3B (glycogen synthase kinase 3 beta)
- BIRC6 (baculoviral IAP repeat containing 6)
- CARD16 (caspase recruitment domain family member 16)
- DOCK3 (dedicator of cytokinesis 3)
- SMAD6 (SMAD family member 6)
- EXT1 (exostosin glycosyltransferase 1)
- TULP4 (TUB like protein 4)

Decreased expression (100):
- GAPDH (glyceraldehyde-3-phosphate dehydrogenase)
- HSP90AA1 (heat shock protein 90 alpha family class A member 1)
- RPS6 (ribosomal protein S6)
- PABPC1 (poly(A) binding protein cytoplasmic 1)
- PTMA (prothymosin alpha)
- RPL11 (ribosomal protein L11)
- TMSB10 (thymosin beta 10)
- RPS8 (ribosomal protein S8)
- RPLP1 (ribosomal protein lateral stalk subunit P1)
- IFI6 (interferon alpha inducible protein 6)
- RPL23 (ribosomal protein L23)
- RPL28 (ribosomal protein L28)
- ACTG1 (actin gamma 1)
- RPS3 (ribosomal protein S3)
- RPS21 (ribosomal protein S21)
- RPS12 (ribosomal protein S12)
- RPL12 (ribosomal protein L12)
- HSP90AB1 (heat shock protein 90 alpha family class B member 1)
- HSPD1 (heat shock protein family D (Hsp60) member 1)
- RPLP2 (ribosomal protein lateral stalk subunit P2)
- RPL34 (ribosomal protein L34)
- ZFP36L1 (ZFP36 like 1 zinc finger CCCH-type)
- RPL31 (ribosomal protein L31)
- RPS19 (ribosomal protein S19)
- RPS29 (ribosomal protein S29)
- B2M (beta-2-microglobulin)
- PFN1 (profilin 1)
- RPL18 (ribosomal protein L18)
- RPL37A (ribosomal protein L37a)
- SOX4 (SRY-box transcription factor 4)
- RPL26 (ribosomal protein L26)
- SEMA3D (semaphorin 3D)
- S100A9 (S100 calcium binding protein A9)
- RPL36 (ribosomal protein L36)
- EEF2 (eukaryotic translation elongation factor 2)
- RPL8 (ribosomal protein L8)
- RPL32 (ribosomal protein L32)
- RPL17-C18orf32 (RPL17-C18orf32 readthrough)
- RPS13 (ribosomal protein S13)
- RPL19 (ribosomal protein L19)
- HMGA1 (high mobility group AT-hook 1)
- RPLP0 (ribosomal protein lateral stalk subunit P0)
- RPS11 (ribosomal protein S11)
- LOC112694756 (uncharaterized LOC112694756)
- RPS15 (ribosomal protein S15)
- KTN1 (kinectin 1)
- RPS5 (ribosomal protein S5)
- RPS25 (ribosomal protein S25)
- VIM (vimentin)
- RPS27 (ribosomal protein S27)
- RPS24 (ribosomal protein S24)
- TPI1 (triosephosphate isomerase 1)
- RPS14 (ribosomal protein S14)
- LDHA (lactate dehydrogenase A)
- DEK (DEK proto-oncogene)
- EIF5B (eukaryotic translation initiation factor 5B)
- CENPF (centromere protein F)
- RPL35 (ribosomal protein L35)
- GNAS (GNAS complex locus)
- RPL35A (ribosomal protein L35a)
- HSP90B1 (heat shock protein 90 beta family member 1)
- ERO1A (endoplasmic reticulum oxidoreductase 1 alpha)
- RPS17 (ribosomal protein S17)
- YBX1 (Y-box binding protein 1)
- RPL9 (ribosomal protein L9)
- NR2F1 (nuclear receptor subfamily 2 group F member 1)
- EGR1 (early growth response 1)
- HMGB1 (high mobility group box 1)
- RACK1 (receptor for activated C kinase 1)
- FTL (ferritin light chain)
- NUCKS1 (nuclear casein kinase and cyclin dependent kinase substrate 1)
- RPS16 (ribosomal protein S16)
- RPS20 (ribosomal protein S20)
- RPS4X (ribosomal protein S4 X-linked)
- LDHB (lactate dehydrogenase B)
- TOP2A (DNA topoisomerase II alpha)
- RPL7A (ribosomal protein L7a)
- ISG15 (ISG15 ubiquitin like modifier)
- RPL30 (ribosomal protein L30)
- RPL5 (ribosomal protein L5)
- RPL7 (ribosomal protein L7)
- SCD (stearoyl-CoA desaturase)
- CBX3 (chromobox 3)
- RPS28 (ribosomal protein S28)
- ENO1 (enolase 1)
- RPS23 (ribosomal protein S23)
- MYL12B (myosin light chain 12B)
- RPS2 (ribosomal protein S2)
- RPL13A (ribosomal protein L13a)
- SERBP1 (SERPINE1 mRNA binding protein 1)
- ID3 (inhibitor of DNA binding 3)
- PSMA7 (proteasome 20S subunit alpha 7)
- EIF1 (eukaryotic translation initiation factor 1)
- RPS27A (ribosomal protein S27a)
- VDAC1 (voltage dependent anion channel 1)
- RPL27A (ribosomal protein L27a)
- PCBP2 (poly(rC) binding protein 2)
- RPL10A (ribosomal protein L10a)
- RPS10 (ribosomal protein S10)
- ATP5F1B (ATP synthase F1 subunit beta)
